CPD001 MCF7 24H-terbutaline hemisulfate-10.0
Homo sapiens, Enrichr library LINCS L1000 Chem Pert

Set type: genes differentially expressed after treatment with a drug or compound
Resource: https://clue.io/

Up-regulated or higher (52):
AASS, ABCA5, ABCA6, ADAMTS8, ARHGEF10, ASAP2, ATRAID, C1orf56, CPD, CTSB, CYP2A7, EIF4E, EPB41L1, FOXM1, HMOX1, HR44, IFNGR1, IGFALS, IL16, INHBE, ITIH3, ITIH4, ITPR1, JMJD7, KCNF1,
KCNQ2, KDM4A, KDR, KNL1, L1CAM, LILRB3, MPP3, MPZL1, MVB12B, NOL7, NPHP4, NRG1, PATJ, PDE4A, PIGF, PLCE1, PRPF18, PRR5, PYGO1, SHTN1, SLC29A1, SNHG20, TAPBPL, TDRD3, TJAP1,
UBR7, VGLL4

Down-regulated or lower (103):
RSRP1, GH1, PSME2, DDX27, APMAP, CTNNA1, FAM163A, BFAR, RALA, ACAT2, CCDC33, DCPS, HLTF, CCDC25, GYPB, PGRMC1, ANXA11, CACNB1, ADRB2, LSR, RETREG2, TMEM230, COASY, FBXL15, GAR1,
PIN1, HMG20B, ADSS2, CD7, PRB1, ATG9A, ELK1, H2BC8, HADHB, INPP1, ABCD1, ZNF451, WIPF2, ENPP1, HIKESHI, APOD, DDX19A, CMPK1, FUBP1, NALF2, CREBZF, CROCC, BRCA2, DNAJC2, RXYLT1,
CREB3L1, CRLF2, KHDC4, CASP10, CSTF1, AP1M2, ADGRB1, NUP93, BACE2, DCP1A, ACTG1, DUS2, CDC14B, ADAMTS9, COL1A1, CEBPE, GATA3, CHRNG, DRD1, ATF7IP, DNAJA2, CPNE3, PROM1, ZNF586, GP2,
ASIC2, BMAL1, ERAP1, CCL18, ATP2C1, RAB27A, FMO2, AP1S2, EBP, EPHA7, SEC22B, EIF1, CRY2, ASH1L, TIMM17B, CELP, FBLN5, EHMT1, APOC4, HNRNPH2, CEP83, CCL5, CCDC40, CASP3, EEF1G,
CHD3, CD86, ESR1
